Compound: epivincamine
Species: Homo sapiens
Database: DSigDB
Evidence: expression signature from Connectivity Map microarrays

Down in HL60 cells (160):
RFC3, MIR3620, ASF1A, TTC3P1, NDUFA5, UBE2W, SRSF1, EDEM3, CDK2, ATP8B4, IRAG2, LRRD1, MBTPS1, ARMC1, LRRC40, CTNNB1, CD300A, ACLY, APP, SERPINB10, TMED2, FBXO11, ATG7, YWHAZ, COPA,
CD44, CXCR4, DR1, HS2ST1, AMZ2, UBXN7, ADM, GLUD2, BZW1, CUL4B, RABGGTB, SMNDC1, ATM, MAP3K7, U2SURP, ARF1, MAP4K5, EIF5A, LRRFIP1, WAC, ZNHIT3, CYP51A1, SNX2, SMAD2, SLC2A14,
YWHAQ, PDS5B, TBL1XR1, FBXO28, ZNHIT6, RAB1A, KTN1, CEP57, RIOK3, CAPN7, ELOC, CCNE2, GNB5, TTC3, UBE2J1, EIF2S3, UBXN4, ANP32E, PTPN12, CTBP1, GMCL1, AURKAP1, ENO1, SREK1, NMD3,
TMEM168, VAMP3, FASTKD3, RAB5A, MACROH2A1, CLIC4, FBXO21, H2AZ2, TRAM1, TLK1, CD46, POT1, PTPN11, PSMC6, RAB3GAP2, SNORD45C, ERLIN1, RRM1, SAXO6, CTBS, RPAP3, DMTF1, GLUL, ADAM10, MARCHF7,
TFB2M, ACTR2, SRSF10, ATAD2, PHACTR2, SMARCA2, UBAP2, PTBP3, CCNG2, BNIP3, SLC2A3, SNORD45B, ITGA4, MCL1, LGALS8, SMCHD1, CLDND1, PICALM, UBE4A, SH3YL1, MAD2L1, DHX9, VDAC3, SNORD45A, CHP1,
CEP76, STK38L, SACS, PPM1B, ADH5, SSR1, PRP4K, CUL4A, DDX3X, MBNL1, KIF11, KRIT1, HSPD1, CEP192, FAR2, DCPH1, SKIC3, CAPRIN1, ACTR6, LEPROTL1, SPAG9, PSAT1, MSH6, NUP160, VEZF1,
NXT2, TTC19, SNW1, PTGER4, TMEM135, DLGAP5, AZI2, CAND1, PANK3, ETNK1

Up in HL60 cells (15):
- RPS10 (ribosomal protein S10)
- S100A9 (S100 calcium binding protein A9)
- DOHH (deoxyhypusine hydroxylase)
- RPL38 (ribosomal protein L38)
- SF3A2 (splicing factor 3a subunit 2)
- IFI30 (IFI30 lysosomal thiol reductase)
- FPR1 (formyl peptide receptor 1)
- S100A8 (S100 calcium binding protein A8)
- FN1 (fibronectin 1)
- RPL27A (ribosomal protein L27a)
- MCM3AP (minichromosome maintenance complex component 3 associated protein)
- CHI3L1 (chitinase 3 like 1)
- PIK3R2 (phosphoinositide-3-kinase regulatory subunit 2)
- RPL37A (ribosomal protein L37a)
- RPS11 (ribosomal protein S11)

Up in PC3 cells (13):
AMIGO2, ATM, CCN1, CCN2, GADD45B, GNL3L, IL6ST, LINC00273, PDE1C, RGS7, SNAPC1, TGFB2, ZNF652
